# CRCGN012_HEPG2_24H:B21

Organism: Homo sapiens
Source: Harmonizome dataset Carcinogenome Chemical Perturbation Carcinogenicity Signatures
Set type: small molecule perturbation
Association: gene-small molecule perturbation associations by differential expression of gene following small molecule perturbation
Measurement: gene expression by L1000 assay

4,4'-oxydianiline 10.1 um perturbation at 24 h in HEPG2 (Carcinogenome)

Increased expression (22):
- ABCC5 (ATP binding cassette subfamily C member 5)
- E2F2 (E2F transcription factor 2)
- DYNLT3 (dynein light chain Tctex-type 3)
- BACE2 (beta-secretase 2)
- GPATCH8 (G-patch domain containing 8)
- AGL (amylo-alpha-1,6-glucosidase and 4-alpha-glucanotransferase)
- HSPA1A (heat shock protein family A (Hsp70) member 1A)
- CSK (C-terminal Src kinase)
- STIMATE (STIM activating enhancer)
- P4HTM (prolyl 4-hydroxylase, transmembrane)
- HOXA10 (homeobox A10)
- CIAO3 (cytosolic iron-sulfur assembly component 3)
- LAGE3 (L antigen family member 3)
- ADGRG1 (adhesion G protein-coupled receptor G1)
- ATP11B (ATPase phospholipid transporting 11B (putative))
- ADGRE5 (adhesion G protein-coupled receptor E5)
- MTERF3 (mitochondrial transcription termination factor 3)
- MLLT11 (MLLT11 transcription factor 7 cofactor)
- ANO1 (anoctamin 1)
- MMP1 (matrix metallopeptidase 1)
- PFKL (phosphofructokinase, liver type)
- INPP4B (inositol polyphosphate-4-phosphatase type II B)

Decreased expression (15):
- IARS2 (isoleucyl-tRNA synthetase 2, mitochondrial)
- MRPS2 (mitochondrial ribosomal protein S2)
- UGDH (UDP-glucose 6-dehydrogenase)
- KDM3A (lysine demethylase 3A)
- LDHD (lactate dehydrogenase D)
- CRELD2 (CRELD disulfide isomerase 2)
- YME1L1 (YME1 like 1 ATPase)
- ADI1 (acireductone dioxygenase 1)
- EGF (epidermal growth factor)
- ITGAE (integrin subunit alpha E)
- CCNB2 (cyclin B2)
- EIF5 (eukaryotic translation initiation factor 5)
- TOMM34 (translocase of outer mitochondrial membrane 34)
- HMG20B (high mobility group 20B)
- PKIG (cAMP-dependent protein kinase inhibitor gamma)
